DMBX1
Homo sapiens, Harmonizome dataset CM4AI KOLF21J CRISPRi Gene Perturbation Atlas

diencephalon/mesencephalon homeobox 1. This gene encodes a member of the bicoid sub-family of homeodomain-containing transcription factors. The encoded protein acts as a transcription factor and may play a role in brain and sensory organ development. Two transcript variants encoding distinct isoforms have been identified for this gene. [provided by RefSeq, Jul 2008] (NCBI Entrez Gene Database, 127343)

Set type: gene perturbation
Association: gene-gene perturbation associations by differential expression of gene A following perturbation of gene B
Measurement: gene expression by RNA-seq

Increased expression (251):
CPHXL2, TNFRSF6B, TAS2R19, OR2A12, C9orf43, FCAR, NLRP9, DIPK1C, AGT, XKR3, PCDH12, GDNF, DQX1, TDRD10, AMTN, HAS1, TUBA8, TRPA1, PKP1, ADGRD1, SOSTDC1, RNASE1, CITED1, CTAGE9, ABCC12,
NMUR1, BCL2A1, CHRNB3, ANGPTL5, MYOZ1, FIGN, CACNG1, CCDC83, CSAG1, LRRN4CL, KDM6A, CYP4B1, SDR16C5, DHRS9, TDO2, FLI1, GIMAP8, S100A5, TMC2, OR2B11, GSTT2, LGALS2, SLC39A12, SAG, PRDM13,
ATOH1, B3GNT6, GATA2, OR1B1, NMUR2, OR7D2, HES2, KL, ABCB11, FAM180B, FCER2, DAO, HTR6, NKAPL, PDE6C, MYBPHL, COL20A1, HLF, CFHR4, TAS2R5, SLC22A16, DPF3, ITK, HDC, CAPN11,
PTPRC, CACNA1S, SIM2, SLC26A1, LYVE1, LRRC72, PTH, BHLHA9, FFAR4, SIRPB1, DDN, DPEP2, BARX2, INSRR, C1QL2, NHLRC4, SPINK4, CELF6, CELF3, BSND, FBXL8, PCDHA3, ANKRD30B, KCNS1, TEX13D,
PLA1A, CFAP276, MYMK, TREML1, CIMAP1B, C8orf90, UTS2B, SEPTIN12, VWA3B, DNAAF6, DYNLT4, F2RL3, FAM177B, CD5L, SPATA3, SLC6A13, SNX31, CGB7, ANTXRL, ITGB6, CPA1, OSR1, KCNA5, GOLGA8N, LRRC24,
DMRTB1, CFI, PHOX2A, SLC36A3, POU4F1, SPMIP1, GPR150, EXOC1L, B4GALNT1, ZIM2, LHX5, ALDH3A1, LGALS12, EPCIP, IGIP, PROK2, MAGEC3, SCN3A, POTEF, CD80, CD8B, TAS2R46, NKPD1, PLA2G1B, CEACAM8,
CDCP2, RAB7B, IRX1, TMPRSS3, WDR64, KIF19, FCRL1, ASCL2, NUTM2D, TBC1D21, ARX, TRAPPC3L, GAB4, TFAP2A, MORC1, TIGIT, PHF24, HBG2, SYN3, PNLIPRP3, S100A14, SPRR2A, KCNK9, POPDC2, PGBD4,
NVL, HSD17B11, CCDC138, ADGRF5, EPHB4, STXBP5, CCN1, NDUFB1, PRTG, ITPA, ZC4H2, MIMS2, TMCC1, HNRNPH3, HPDL, AJUBA, RUNX3, PCYOX1, ADAMTSL4, IMMT, RASA1, TNFSF12, IZUMO4, RUMY3, WBP4,
MRPL15, HYI, BST2, RHOBTB2, HAMP, HAUS3, SMYD3, DDAH1, HSDL2, NSA2, GTF2F1, PDE8B, MAP7D3, THSD7A, MCEE, FBXW9, ACTA2, ZNF165, AMN, DROSHA, SLC5A5, IRF2-DT, PBX3, SLC5A4, RGL4,
STOML1, EFNA1, ITGA1, THAP5, SPSB1, ADIPOR2, POLR2M, MIB1, MAPRE1, ADHFE1, OXSM, PDLIM7, CCDC9, DST, ODF2L, OSGEP, AURKA, ZNRF2, LPL, TSPAN9, DCUN1D2, ZNF33A, SLC4A1AP, TEC, ARFGAP2,
SLC33A2

Decreased expression (120):
IGFBP3, CALY, CHRNB2, PTGER3, CACNA1F, TAPBPL, PCDHB4, SMCO2, ENG, IFT56, FAM222A, BAIAP2L2, CNNM4, GYPE, YWHAZ, ANXA8, ZPLD1, RTN4RL1, PIK3R6, ABCG8, SPTBN5, LMNB2, PRAP1, TMEM86A, PDCD1,
SMTNL1, TBX10, GTSF1, FER1L6, STKLD1, CD274, CD19, KCNRG, SP7, ANKRD34A, F2, CPHXL, NTN5, CDH10, SLC6A12, BCO1, C17orf113, RBM24, RGS11, CXCR4, FMNL1, TRDN, FBXO32, SEC14L6, DET1,
TMBIM4, FAM110A, ASCC3, SEMA4F, PROSER1, REXO4, CHD6, ARL6IP6, CERK, ELK1, LYRM4, NUDT21, SETD9, ANAPC16, BCL7B, ZNF140, NMRK1, SLC23A2, TMEM250, C2orf15, GATAD2A, USP50, IGFBP2, RAB11FIP2, HEXIM2,
KLHL42, PLCZ1, ELMOD1, FNDC11, LBH, NPTX1, SMIM20, RBM28, CXCL6, TIPE1, OCIAD2, NUP93, CYBC1, GRAMD1C, UROS, MYT1L, IL13RA1, ARHGEF5, HPSE, MAX, MYBPC2, TMEM200C, NEURL1, KCNAB2, PRKRIP1,
IFITM2, TRIM13, PDSS1, GDPD5, CNGA1, NAT2, PLA2G3, CREG2, CERS3, SLC14A1, BET1, SIAH2, CSRNP2, VPS37C, NUDT19, UBXN1, ART3, EIF3H, FANCI, ICMT
